alpha-ergocryptine-4374
Homo sapiens, Harmonizome dataset CMAP Signatures of Differentially Expressed Genes for Small Molecules

Set type: small molecule perturbation
Association: gene-small molecule associations by differential expression of gene following small molecule perturbation
Measurement: gene expression by microarray

Increased expression (99):
ACRV1, ADAM5, ADGRA2, ALDOAP2, ALOXE3, ANKRD7, ARHGEF4, BAZ2A, BMP1, BUD31, CCKAR, CD53, CDH6, CDKL1, CHRM2, CNKSR2, CR1, DDC, DNAH9, DNALI1, ELOA2, EPB41L4A, ETV4, FAM182B, FLT3LG,
FSCN1, GRM1, GRM8, HEG1, HFE, HLCS, HP, ICAM5, IFIT2, IGFALS, IGL, IL1R1, ITPR2, ITPR3, IZUMO4, KCND3, KCNH2, KCNJ8, LAMA4, LAMC3, LAMP5, LILRB3, LRRN2, LSP1, LTBP4,
MAPK8IP3, MBL1P, MED25, MIR622, MST1, MUC3B, MUC6, MXD4, MYCL, MYL4, N4BP2L2-IT2, NKX2-1, NOS1AP, NPPB, NR2E3, NR2F1, NUPR1, OR10C1, OR2H2, OR3A3, OSBPL10, PON1, PPP1R2C, PRKACG, PTGER3,
PTPRCAP, PTPRM, R3HDM1, RAB3B, RAMP3, RANBP3, RBM12B, REC8, RFX2, RUNX1, SERPINB13, SGK2, SIGLEC8, SLC39A9, SPTBN5, SPTLC3, SULT4A1, TAS2R3, TDRD12, TP63, UGT8, VN1R1, XYLB, ZNF76

Decreased expression (97):
- ACADSB (acyl-CoA dehydrogenase short/branched chain)
- AEN (apoptosis enhancing nuclease)
- ALDH1A3 (aldehyde dehydrogenase 1 family member A3)
- ANKRD2 (ankyrin repeat domain 2)
- ANKS1A (ankyrin repeat and sterile alpha motif domain containing 1A)
- ATG16L1 (autophagy related 16 like 1)
- B3GALT4 (beta-1,3-galactosyltransferase 4)
- C1orf105 (chromosome 1 open reading frame 105)
- C9orf40 (chromosome 9 open reading frame 40)
- CA5BP1 (carbonic anhydrase 5B pseudogene 1)
- CALML5 (calmodulin like 5)
- CAMK1 (calcium/calmodulin dependent protein kinase I)
- CASD1 (CAS1 domain sialic acid O acetyltransferase 1)
- CBL (Cbl proto-oncogene)
- CBX7 (chromobox 7)
- CCDC69 (coiled-coil domain containing 69)
- CCDC86 (coiled-coil domain containing 86)
- CCNJ (cyclin J)
- CFHR4 (complement factor H related 4)
- CIDEC (cell death inducing DFFA like effector c)
- CISH (cytokine inducible SH2 containing protein)
- DLK2 (delta like non-canonical Notch ligand 2)
- DPY19L1P1 (DPY19L1 pseudogene 1)
- ELSPBP1 (epididymal sperm binding protein 1)
- FANCE (FA complementation group E)
- FBXL2 (F-box and leucine rich repeat protein 2)
- FBXO5 (F-box protein 5)
- FOXC1 (forkhead box C1)
- GAN (gigaxonin)
- GARRE1 (granule associated Rac and RHOG effector 1)
- GCNT1 (glucosaminyl (N-acetyl) transferase 1)
- GNG7 (G protein subunit gamma 7)
- GPR143 (G protein-coupled receptor 143)
- GTF2H2B (general transcription factor IIH subunit 2B (pseudogene))
- H2AC16 (H2A clustered histone 16)
- HEY2 (hes related family bHLH transcription factor with YRPW motif 2)
- IFI6 (interferon alpha inducible protein 6)
- KANSL1L (KAT8 regulatory NSL complex subunit 1 like)
- KDM7A (lysine demethylase 7A)
- KIF13B (kinesin family member 13B)
- KLF11 (KLF transcription factor 11)
- KRT83 (keratin 83)
- LHX6 (LIM homeobox 6)
- LIN7A (lin-7 cell polarity scaffold A)
- LOC157562
- LOC390998
- LYRM9 (LYR motif containing 9)
- MRPL44 (mitochondrial ribosomal protein L44)
- MTCP1 (mature T cell proliferation 1)
- MUC3A (mucin 3A, cell surface associated)
- NBEA (neurobeachin)
- NIP7 (nucleolar pre-rRNA processing protein NIP7)
- NME5 (NME/NM23 family member 5)
- NR1D2 (nuclear receptor subfamily 1 group D member 2)
- PCDHA9 (protocadherin alpha 9)
- PGGHG (protein-glucosylgalactosylhydroxylysine glucosidase)
- POLL (DNA polymerase lambda)
- POMT2 (protein O-mannosyltransferase 2)
- PPT2 (palmitoyl-protein thioesterase 2)
- PRKX (protein kinase cAMP-dependent X-linked catalytic subunit)
- PTPRE (protein tyrosine phosphatase receptor type E)
- RAB23 (RAB23, member RAS oncogene family)
- RAB3A (RAB3A, member RAS oncogene family)
- RAB40C (RAB40C, member RAS oncogene family)
- RESF1 (retroelement silencing factor 1)
- RPS17P5 (ribosomal protein S17 pseudogene 5)
- SAYSD1 (SAYSVFN motif domain containing 1)
- SCAI (suppressor of cancer cell invasion)
- SCRIB (scribble planar cell polarity protein)
- SEMA4D (semaphorin 4D)
- SGTA (small glutamine rich tetratricopeptide repeat co-chaperone alpha)
- SIK1 (salt inducible kinase 1)
- SKI (SKI proto-oncogene)
- SLC36A1 (solute carrier family 36 member 1)
- SNHG20 (small nucleolar RNA host gene 20)
- SNX16 (sorting nexin 16)
- SNX24 (sorting nexin 24)
- SRD5A3 (steroid 5 alpha-reductase 3)
- ST3GAL1 (ST3 beta-galactoside alpha-2,3-sialyltransferase 1)
- SUZ12P1 (SUZ12 pseudogene 1)
- TAOK1 (TAO kinase 1)
- TMEM120B (transmembrane protein 120B)
- TNFRSF12A (TNF receptor superfamily member 12A)
- TRIM5 (tripartite motif containing 5)
- TRMT13 (tRNA methyltransferase 13)
- TTF2 (transcription termination factor 2)
- UBQLN4 (ubiquilin 4)
- UNC93B1 (unc-93B1 regulator of TLR signaling)
- VIPR1 (vasoactive intestinal peptide receptor 1)
- VPS9D1 (VPS9 domain containing 1)
- WDR82 (WD repeat domain 82)
- YEATS4 (YEATS domain containing 4)
- ZBED1 (zinc finger BED-type containing 1)
- ZBTB44 (zinc finger and BTB domain containing 44)
- ZNF268 (zinc finger protein 268)
- ZNF329 (zinc finger protein 329)
- ZNF446 (zinc finger protein 446)
